Gene list: ITE
Species: Homo sapiens
Database: Enrichr library LINCS L1000 Chem Pert Consensus Sigs
Set type: genes differentially expressed after treatment with a drug or compound
Resource: https://maayanlab.cloud/sigcom-lincs/#/Download

Up-regulated or higher (245):
ABHD10, ABHD6, ADD3, ADGRE2, ADM, AKAP12, ALCAM, ANO1, ANPEP, ANXA1, ANXA6, AP1S2, APOBEC3B, ARHGAP12, ARHGEF3, ARL3, ARMCX2, ASPH, ATP6V1A, ATP6V1D, ATP8B1, AXL, BASP1, BAZ1A, BCL2A1,
BDNF, BEX1, BEX3, BIK, BIRC3, BLNK, BMP4, BMPR1A, CA9, CARD10, CASP7, CCDC170, CCL22, CCN3, CCNB2, CCR5, CD1B, CD1E, CD44, CD52, CD99, CDC20, CDS1, CITED2, CLC,
CLEC11A, CLGN, CLU, COBL, CORO1C, COTL1, CPM, CPVL, CRIP1, CRK, CST7, CTBP2, CTNND1, CTSC, CTSS, CXCL12, CXCL5, CXCL8, CXCR4, CYBA, DAPK1, DCPH1, DKK1, DLK1, DNPH1,
DUSP2, DUSP5, DUSP6, EFHD2, EIF5, EIF5A, ELP5, EREG, ESR1, EVI2A, EXOSC4, FAM171A1, FGF13, FIS1, FKBP14, FNBP1, FOLR1, FOSL1, FOXD1, FSCN1, FSD1, FXYD2, GAL, GATM, GBE1,
GLIPR1, GPX3, GRAMD1C, GSTA1, GTPBP8, HELLS, HHEX, HLF, HOXB2, HSPA8, ID1, IER3, IGFBP4, IKBKE, ITPRID2, KLF6, KLHL23, KYNU, LCN2, LGALS1, LGALS2, LGALS3, LPAR1, LRIG1, LY75,
LY96, LYZ, MAPK13, MARCKSL1, MDFIC, MDK, MLPH, MNDA, MREG, MRTO4, MSL1, MYBL1, MYL6, MYOF, NANOG, NCBP1, NETO2, NLRP2, NPTX2, NPY1R, NRN1, NRP1, OPHN1, PAK3, PAPSS2,
PDGFC, PEG10, PEG3, PEX11A, PFKP, PHACTR2, PHLDA1, PLAC8, PLOD2, PLSCR4, PNMA2, POLE2, POLE3, PPARG, PPID, PPP1R3C, PPP1R9A, PRKCQ, PRPF4, PRR11, PSAP, PTEN, PTGES, PTMS, RAB11FIP1,
RAB13, RAB27A, RAP2A, RASGRP1, RBM47, RBP1, RGCC, RGS1, RMI1, RMND1, RRS1, RSL1D1, SALL1, SAP30, SCAND1, SDC2, SDCBP, SEC23IP, SELENOT, SEPHS1, SERPINB1, SERPINB9, SERPINE2, SGK1, SH3BGRL,
SHTN1, SIAH2, SIRPA, SLAMF7, SLC17A5, SLC1A1, SLC22A4, SLC27A2, SLC44A4, SLC47A1, SORBS2, SREK1IP1, SRGN, SYNJ2BP, TBC1D8, TBC1D9, TCEAL9, TFF1, TFPI, TFPI2, TIPARP, TMC5, TMEM14A, TMEM158, TMPRSS3,
TMSB15A, TNFAIP6, TOR4A, TOX, TOX3, TPBG, TRIM16, TSPAN8, TUBB6, TXN, UBE2G2, UGGT2, UST, VAT1, WNT5A, ZBTB20, ZNF264, ZNF430, ZNF586, ZNF91

Down-regulated or lower (249):
COL9A2, HADHA, DAP3, USP24, HP, PHGDH, AQP1, GABRE, SPRR1B, MFGE8, PDPK1, HSPA2, COL5A2, SUGCT, MAGEA3, IL6, TGFBR3, GNAS, PKP1, HOXD1, ACACA, EIF1AY, CNN1, GPATCH8, MX1,
MCCC1, IL13RA2, CDC45, FASTKD5, MMP11, TIMP3, PCDH9, TRIB3, AUTS2, PPFIA1, NEDD9, ACKR1, PAEP, COL17A1, NKX3-1, CRYAB, TACSTD2, CLEC2B, KRT15, CCNF, THBS2, PTH2R, PRR4, CRISPLD2, PLEKHJ1,
ADD2, PTGDS, USP21, MMP7, SERPING1, PRAME, JUP, SSX1, HEPH, VSIG4, NDRG1, A2M, ALOX5, DDIT3, NUPR1, FGFR3, PPOX, SCNN1A, LSM5, CCNB1, IL11RA, ASNS, TXNDC9, C1QB, KRT16,
ADD1, SORBS1, PCOLCE, SLC4A1, TRIM29, KRT14, E2F2, COMP, BACH2, RUBCNL, TIAM1, SULF1, TP63, LEF1, STK10, BCHE, CHAC1, DNAJC6, DLD, MACF1, MAOA, KLF11, C1S, TRAPPC3, POSTN,
WNT7A, GNA11, DDX3Y, NDUFV1, PTGIS, APOD, DES, S100A8, ADGRF5, OXTR, PTPRZ1, NNMT, RERE, TGM2, CXCL14, DNM1L, CTH, MAGEA6, PLA2G2A, CDK2AP2, UBE3B, GADD45B, EPYC, ITIH5, COG5,
RPS4Y1, TLE4, PFDN4, KRT6B, HERC5, SPINK1, SCPEP1, NDNF, EFHD1, PNOC, ISLR, DDR2, OAS2, ADGRL2, COL1A1, SSBP2, SERPINF1, ZFP36L2, YBX3, ADARB1, MFAP4, AEBP1, KANK1, HOMER1, CLTC,
KRT5, PLEKHM1, XPOT, APLP2, TSPAN13, PSAT1, NYNRIN, FBLN5, COXFA4, LIMCH1, KDM5D, PLAGL2, EPHA3, RSAD2, SPARC, LMO3, WNK1, IGLL1, FBLN1, GGT1, MLXIP, PIP, MTUS1, COL5A1, PLCB4,
CTSK, KRT17, HDAC1, STAB1, NUSAP1, BAG3, MFAP5, DSP, KRT19, PDGFRA, DCN, FXYD3, LUM, PSMG2, KLF5, CKAP2, LAPTM5, HMGCS2, NOTCH1, DNAJB1, SPARCL1, MYH10, CRYBG1, SLC2A1, LRRN3,
KRT6A, KIF14, HBB, S100B, FOXO1, SUCLG1, UNC50, ADAMTS1, SLIT3, MXRA5, FBLN2, EGFL6, FABP1, KRT7, EIF2AK3, SH3YL1, NOX1, KRT23, PLTP, C1R, VDAC1, PCNA, SEMA3C, UGT2B28, CYTL1,
MMP10, SCGB2A2, PPL, MYH11, SLC7A8, ITGB1BP1, TKTL1, DEPP1, CHN1, ACSL3, SCRG1, FH, PMEPA1, COL11A1, MAGEA12, TACC3, S100A2, DIPK1A, TAGLN, MGP, NDUFS8, ATP2A2, COL16A1, TDO2
